# 7d RAN

Organism: Rattus norvegicus
Source: Enrichr library TG GATES 2020
Set type: genes differentially expressed in rat or human cells and tissues after a compound
Resource: https://toxico.nibiohn.go.jp/english/

Genes (19):
Ccnd1, Cd63, Cxcl13, Exph5, Fabp4, Fam111a, G6pc2, Gsta3, Jchain, Leng1, Lpl, Marveld1, Nupr1, Pik3r1, Pilra, Pkib, Shisa3, Tm7sf2, Zfp212
